Set: CPC001 VCAP 24H-omdm-2-10.0
Species: Homo sapiens
Database: Enrichr library LINCS L1000 Chem Pert
Set type: genes differentially expressed after treatment with a drug or compound
Resource: https://clue.io/

Up-regulated or higher (9):
- AKR1C1 (aldo-keto reductase family 1 member C1)
- APRT (adenine phosphoribosyltransferase)
- BABAM2 (BRISC and BRCA1 A complex member 2)
- DOCK9 (dedicator of cytokinesis 9)
- DSG2 (desmoglein 2)
- EIF5B (eukaryotic translation initiation factor 5B)
- GPATCH8 (G-patch domain containing 8)
- HCG4B (HLA complex group 4B)
- SBSPON (somatomedin B and thrombospondin type 1 domain containing)

Down-regulated or lower (34):
- CEP68 (centrosomal protein 68)
- DTNA (dystrobrevin alpha)
- DPYSL4 (dihydropyrimidinase like 4)
- PGM5 (phosphoglucomutase 5)
- YRDC (yrdC N6-threonylcarbamoyltransferase domain containing)
- MIA2 (MIA SH3 domain ER export factor 2)
- PLSCR2 (phospholipid scramblase 2)
- TRAM2 (translocation associated membrane protein 2)
- CXCR5 (C-X-C motif chemokine receptor 5)
- ATP1B1 (ATPase Na+/K+ transporting subunit beta 1)
- SHTN1 (shootin 1)
- LHCGR (luteinizing hormone/choriogonadotropin receptor)
- SLC29A1 (solute carrier family 29 member 1 (Augustine blood group))
- KLHDC8A (kelch domain containing 8A)
- PIGH (phosphatidylinositol glycan anchor biosynthesis class H)
- TBC1D1 (TBC1 domain family member 1)
- PGGT1B (protein geranylgeranyltransferase type I subunit beta)
- NPHS1 (NPHS1 adhesion molecule, nephrin)
- NPHS2 (NPHS2 stomatin family member, podocin)
- KCND3 (potassium voltage-gated channel subfamily D member 3)
- CLU (clusterin)
- MSX1 (msh homeobox 1)
- OGT (O-linked N-acetylglucosamine (GlcNAc) transferase)
- ITCH (itchy E3 ubiquitin protein ligase)
- NOX1 (NADPH oxidase 1)
- CDC16 (cell division cycle 16)
- ZNF195 (zinc finger protein 195)
- TAF6 (TATA-box binding protein associated factor 6)
- IPO9 (importin 9)
- ENSA (endosulfine alpha)
- NPAS2 (neuronal PAS domain protein 2)
- HUNK (hormonally up-regulated Neu-associated kinase)
- HAVCR1 (hepatitis A virus cellular receptor 1)
- CLCNKB (chloride voltage-gated channel Kb)
